Gene set: BRD-K19220233_JNK-9L_HS578T_3_h_10_um
Species: Homo sapiens
Database: Harmonizome dataset LINCS L1000 CMAP Signatures of Differentially Expressed Genes for Small Molecules
Set type: small molecule perturbation
Association: gene-small molecule associations by differential expression of gene following small molecule perturbation
Measurement: gene expression by L1000 assay

Increased expression (51):
- CHRDL1 (chordin like 1)
- FAM120A (family with sequence similarity 120 member A)
- GULP1 (GULP PTB domain containing engulfment adaptor 1)
- GMDS (GDP-mannose 4,6-dehydratase)
- TMEM47 (transmembrane protein 47)
- SYNM (synemin)
- EIF5A (eukaryotic translation initiation factor 5A)
- QKI (QKI, KH domain containing RNA binding)
- SORBS2 (sorbin and SH3 domain containing 2)
- HMGA1 (high mobility group AT-hook 1)
- STAP2 (signal transducing adaptor family member 2)
- SRPX (sushi repeat containing protein X-linked)
- DAPK1 (death associated protein kinase 1)
- DNAJC12 (DnaJ heat shock protein family (Hsp40) member C12)
- GPM6A (glycoprotein M6A)
- ADCY7 (adenylate cyclase 7)
- PSPH (phosphoserine phosphatase)
- MALL (mal, T cell differentiation protein like)
- CAV2 (caveolin 2)
- DES (desmin)
- PLPP2 (phospholipid phosphatase 2)
- MYLK (myosin light chain kinase)
- MT1M (metallothionein 1M)
- MMP7 (matrix metallopeptidase 7)
- TMBIM1 (transmembrane BAX inhibitor motif containing 1)
- ME1 (malic enzyme 1)
- CCND2 (cyclin D2)
- SLC12A7 (solute carrier family 12 member 7)
- DMD (dystrophin)
- COL4A5 (collagen type IV alpha 5 chain)
- LPL (lipoprotein lipase)
- BIN1 (bridging integrator 1)
- CA2 (carbonic anhydrase 2)
- CEACAM5 (CEA cell adhesion molecule 5)
- AKR1C2 (aldo-keto reductase family 1 member C2)
- TPD52 (tumor protein D52)
- NT5E (5'-nucleotidase ecto)
- TFPI2 (tissue factor pathway inhibitor 2)
- MAOA (monoamine oxidase A)
- WIF1 (Wnt inhibitory factor 1)
- 1060P11.3
- RAMP1 (receptor activity modifying protein 1)
- ITM2A (integral membrane protein 2A)
- GPX3 (glutathione peroxidase 3)
- POSTN (periostin)
- COL3A1 (collagen type III alpha 1 chain)
- ADK (adenosine kinase)
- CEACAM6 (CEA cell adhesion molecule 6)
- TSPAN8 (tetraspanin 8)
- NLRP2 (NLR family pyrin domain containing 2)
- HAPLN1 (hyaluronan and proteoglycan link protein 1)

Decreased expression (85):
DUSP1, CX3CR1, SOX9, HMOX1, COIL, DUSP6, INSIG1, CCN1, SMAD3, NEFM, HES1, SLC2A5, CEMIP2, MYC, POLR1C, SLC2A1, KLF6, TIPARP, GADD45B, MCL1, RGS2, BAMBI, CDK5R1, CDC42EP4, ZFP36,
CDC25A, JUN, CDCA4, AHR, GSTA1, BCL6, IER3, RHOB, CDKN1B, KRT15, RRM2, RRS1, MSRA, MED17, MARCKS, CD44, GBP1, NOP56, RLF, EDN1, SOX4, TOB1, HOXA5, HERPUD1, CLU,
DDIT4, CEBPD, TGFBR3, HSPA1A, SNRPE, HILPDA, IER2, PAIP1, PTPN1, NFIL3, H4C3, FASTKD5, ADM, HOXA10, DEPP1, FZD2, HMGCS1, TFAP2A, CHD1, NFKBIA, LRP2, ARL4C, SGK1, MAT2A, ID2,
KDM3A, ZFP36L1, BTG1, DNAJB1, CCNE2, VEGFA, SLC14A1, ETS2, H2AX, KRT6B
